# rescinnamine-4386

Organism: Homo sapiens
Source: Harmonizome dataset CMAP Signatures of Differentially Expressed Genes for Small Molecules
Set type: small molecule perturbation
Association: gene-small molecule associations by differential expression of gene following small molecule perturbation
Measurement: gene expression by microarray

Increased expression (99):
- AVIL (advillin)
- DPF1 (double PHD fingers 1)
- TTC38 (tetratricopeptide repeat domain 38)
- MRAS (muscle RAS oncogene homolog)
- KIAA0485
- NUPR1 (nuclear protein 1, transcriptional regulator)
- KLF13 (KLF transcription factor 13)
- EFNB3 (ephrin B3)
- HLA-DMB (major histocompatibility complex, class II, DM beta)
- LSS (lanosterol synthase)
- ITGA2B (integrin subunit alpha 2b)
- ATN1 (atrophin 1)
- KCNAB2 (potassium voltage-gated channel subfamily A regulatory beta subunit 2)
- PPP2R5B (protein phosphatase 2 regulatory subunit B'beta)
- ARHGAP24 (Rho GTPase activating protein 24)
- ADAMTS12 (ADAM metallopeptidase with thrombospondin type 1 motif 12)
- PRKACA (protein kinase cAMP-activated catalytic subunit alpha)
- DCTN1 (dynactin subunit 1)
- HTR4 (5-hydroxytryptamine receptor 4)
- SPN (sialophorin)
- DDIT3 (DNA damage inducible transcript 3)
- IL21R (interleukin 21 receptor)
- NDRG2 (NDRG family member 2)
- CYP1A1 (cytochrome P450 family 1 subfamily A member 1)
- CASP10 (caspase 10)
- DDIT4 (DNA damage inducible transcript 4)
- PCDHGA9 (protocadherin gamma subfamily A, 9)
- SCD (stearoyl-CoA desaturase)
- SCAND2P (SCAN domain containing 2 pseudogene)
- KHDRBS1 (KH RNA binding domain containing, signal transduction associated 1)
- ITGB6 (integrin subunit beta 6)
- TUBA3C (tubulin alpha 3c)
- PIPOX (pipecolic acid and sarcosine oxidase)
- HFE (homeostatic iron regulator)
- NUDC (nuclear distribution C, dynein complex regulator)
- LPIN1 (lipin 1)
- LDLR (low density lipoprotein receptor)
- RUNX3 (RUNX family transcription factor 3)
- UGT2B15 (UDP glucuronosyltransferase family 2 member B15)
- PBXIP1 (PBX homeobox interacting protein 1)
- TRBC1 (T cell receptor beta constant 1)
- ACKR5 (atypical chemokine receptor 5)
- DCTN2 (dynactin subunit 2)
- CDC14B (cell division cycle 14B)
- PARP11 (poly(ADP-ribose) polymerase family member 11)
- RHBG (Rh family B glycoprotein)
- MASP2 (MBL associated serine protease 2)
- CHAC1 (ChaC glutathione specific gamma-glutamylcyclotransferase 1)
- IFNA17 (interferon alpha 17)
- PLA2G3 (phospholipase A2 group III)
- INSIG1 (insulin induced gene 1)
- GTPBP1 (GTP binding protein 1)
- SFRP4 (secreted frizzled related protein 4)
- BTN3A1 (butyrophilin subfamily 3 member A1)
- LTBP4 (latent transforming growth factor beta binding protein 4)
- APAF1 (apoptotic peptidase activating factor 1)
- SLC7A11 (solute carrier family 7 member 11)
- ADAM5 (ADAM metallopeptidase domain 5 (pseudogene))
- COQ8B (coenzyme Q8B)
- SLC43A1 (solute carrier family 43 member 1)
- ASAP3 (ArfGAP with SH3 domain, ankyrin repeat and PH domain 3)
- CD8A (CD8 subunit alpha)
- UBR2 (ubiquitin protein ligase E3 component n-recognin 2)
- HMGCS1 (3-hydroxy-3-methylglutaryl-CoA synthase 1)
- AMPH (amphiphysin)
- NFATC4 (nuclear factor of activated T cells 4)
- ALDOB (aldolase, fructose-bisphosphate B)
- LATS1 (large tumor suppressor kinase 1)
- CHRNE (cholinergic receptor nicotinic epsilon subunit)
- GPER1 (G protein-coupled estrogen receptor 1)
- SLC2A6 (solute carrier family 2 member 6)
- CASP2 (caspase 2)
- RNF5 (ring finger protein 5)
- KLHL35 (kelch like family member 35)
- SQLE (squalene epoxidase)
- GPRIN2 (G protein regulated inducer of neurite outgrowth 2)
- RNF32 (ring finger protein 32)
- PGAP3 (post-GPI attachment to proteins phospholipase 3)
- SYNE3 (spectrin repeat containing nuclear envelope family member 3)
- COX6A2 (cytochrome c oxidase subunit 6A2)
- CD52 (CD52 molecule)
- PCDHGB6 (protocadherin gamma subfamily B, 6)
- FOXA2 (forkhead box A2)
- INHBE (inhibin subunit beta E)
- IGLJ3 (immunoglobulin lambda joining 3)
- PCK2 (phosphoenolpyruvate carboxykinase 2, mitochondrial)
- HOXD11 (homeobox D11)
- LYL1 (LYL1 basic helix-loop-helix family member)
- ZNF154 (zinc finger protein 154)
- TECPR2 (tectonin beta-propeller repeat containing 2)
- MVD (mevalonate diphosphate decarboxylase)
- LINC00652 (long independently transcribed non-coding RNA 652)
- ASIC1 (acid sensing ion channel subunit 1)
- GABRR2 (gamma-aminobutyric acid type A receptor subunit rho2)
- TSPOAP1 (TSPO associated protein 1)
- IL11RA (interleukin 11 receptor subunit alpha)
- PKD2L1 (polycystin 2 like 1, transient receptor potential cation channel)
- VPS9D1 (VPS9 domain containing 1)
- CPB2 (carboxypeptidase B2)

Decreased expression (98):
- AFAP1 (actin filament associated protein 1)
- AGPAT3 (1-acylglycerol-3-phosphate O-acyltransferase 3)
- AKR1B1 (aldo-keto reductase family 1 member B)
- ALOX15 (arachidonate 15-lipoxygenase)
- APLP1 (amyloid beta precursor like protein 1)
- ARC (activity regulated cytoskeleton associated protein)
- ARPIN (actin related protein 2/3 complex inhibitor)
- BFSP1 (beaded filament structural protein 1)
- C19orf73 (chromosome 19 open reading frame 73)
- CHML (CHM like Rab escort protein)
- CORO7 (coronin 7)
- CORT (cortistatin)
- CRLF1 (cytokine receptor like factor 1)
- CRYBB2P1 (crystallin beta B2 pseudogene 1)
- CYP26A1 (cytochrome P450 family 26 subfamily A member 1)
- CYP2W1 (cytochrome P450 family 2 subfamily W member 1)
- DNMT3A (DNA methyltransferase 3 alpha)
- DRC8 (dynein regulatory complex subunit 8)
- DSCAM (DS cell adhesion molecule)
- EFHD2 (EF-hand domain family member D2)
- ERN2 (endoplasmic reticulum to nucleus signaling 2)
- FAM30A (family with sequence similarity 30 member A)
- FBXL2 (F-box and leucine rich repeat protein 2)
- FOXI1 (forkhead box I1)
- GLB1L (galactosidase beta 1 like)
- GLS2 (glutaminase 2)
- GNG4 (G protein subunit gamma 4)
- GPR3 (G protein-coupled receptor 3)
- H1-3 (H1.3 linker histone, cluster member)
- H2BC4 (H2B clustered histone 4)
- HOXC13 (homeobox C13)
- HTR1E (5-hydroxytryptamine receptor 1E)
- HYAL3 (hyaluronidase 3)
- IFIT1 (interferon induced protein with tetratricopeptide repeats 1)
- IFT54 (intraflagellar transport 54)
- IL2 (interleukin 2)
- INCENP (inner centromere protein)
- INO80D (INO80 complex subunit D)
- JHY (junctional cadherin complex regulator)
- KBTBD11 (kelch repeat and BTB domain containing 11)
- KCNIP1 (potassium voltage-gated channel interacting protein 1)
- KLHL25 (kelch like family member 25)
- KRT15 (keratin 15)
- LIN7A (lin-7 cell polarity scaffold A)
- LINC00597 (long independently transcribed non-coding RNA 597)
- LINC03124 (long independently transcribed non-coding RNA 3124)
- LMNB1 (lamin B1)
- MATK (megakaryocyte-associated tyrosine kinase)
- MDM4 (MDM4 regulator of p53)
- MEGF6 (multiple EGF like domains 6)
- METTL16 (methyltransferase 16, RNA N6-adenosine)
- MMP9 (matrix metallopeptidase 9)
- MRM1 (mitochondrial rRNA methyltransferase 1)
- NACA2 (nascent polypeptide associated complex subunit alpha 2)
- NDRG1 (N-myc downstream regulated 1)
- NEUROD1 (neuronal differentiation 1)
- NOC2L (NOC2 like nucleolar associated transcriptional repressor)
- NPY1R (neuropeptide Y receptor Y1)
- OCLM
- OR12D2 (olfactory receptor family 12 subfamily D member 2)
- OR1D2 (olfactory receptor family 1 subfamily D member 2)
- OVOL1 (ovo like transcriptional repressor 1)
- PADI1 (peptidyl arginine deiminase 1)
- PDE6C (phosphodiesterase 6C)
- PDE8B (phosphodiesterase 8B)
- PDZK1 (PDZ domain containing 1)
- PDZRN3 (PDZ domain containing ring finger 3)
- PMCHL1 (pro-melanin concentrating hormone like 1 (pseudogene))
- PRKCE (protein kinase C epsilon)
- RAB3A (RAB3A, member RAS oncogene family)
- RAB3D (RAB3D, member RAS oncogene family)
- RHOBTB2 (Rho related BTB domain containing 2)
- RIC8B (RIC8 guanine nucleotide exchange factor B)
- RNF122 (ring finger protein 122)
- RNF126P1 (ring finger protein 126 pseudogene 1)
- RPL23AP32 (ribosomal protein L23a pseudogene 32)
- SLC25A21 (solute carrier family 25 member 21)
- SPRR2B (small proline rich protein 2B)
- STMN3 (stathmin 3)
- SULT2B1 (sulfotransferase family 2B member 1)
- TAB1 (TGF-beta activated kinase 1 (MAP3K7) binding protein 1)
- TAF15 (TATA-box binding protein associated factor 15)
- TANC2 (tetratricopeptide repeat, ankyrin repeat and coiled-coil containing 2)
- TARP (TCR gamma alternate reading frame protein)
- TAS2R10 (taste 2 receptor member 10)
- TPSG1 (tryptase gamma 1)
- TUBA3D (tubulin alpha 3d)
- UPK3B (uroplakin 3B)
- USB1 (U6 snRNA biogenesis phosphodiesterase 1)
- WDR33 (WD repeat domain 33)
- WDR4 (WDR4 tRNA N7-guanosine methyltransferase non-catalytic subunit)
- ZNF134 (zinc finger protein 134)
- ZNF136 (zinc finger protein 136)
- ZNF286A (zinc finger protein 286A)
- ZNF37BP (zinc finger protein 37B, pseudogene)
- ZNF76 (zinc finger protein 76)
- ZNF804A (zinc finger protein 804A)
- ZSCAN2 (zinc finger and SCAN domain containing 2)
